Organism: Mus musculus
Source: Enrichr library RNAseq Automatic GEO Signatures Mouse
Set type: genes differentially expressed between conditions of a GEO RNA-seq study

Up-regulated or higher (250):
Gmnn, Klra13-ps, Deptor, Cox6a2, Cd19, Sash3, Malt1, Alad, Siglech, Scx, Srpk3, Pwp2, Crlf3, Ipmk, C1qtnf12, Brwd1, Adam19, Smarca4, Birc2, Gm42857, Slc38a9, Wdfy4, Stk4, Pnrc2, 0610030E20Rik,
Igkv9-120, Matn2, Marchf1, Vpreb3, Tifa, Pou2af1, Iba57, Plekhf2, Lars1, Bcl7a, Bach2, Fam117a, Hbb-bt, Rab43, Smc4, Ighv14-2, Trip4, Prkar2b, Blvrb, Rag2, Rnf169, Tmpo, Hmgb3, Cecr2, Lyve1,
Tecpr1, Nfyb, Cpm, Igkv3-12, Gm12057, Hhex, Dnmt3c, Gpr18, Lrrc8c, Rasgrp1, Cyp2t4, Ms4a2, Fmo3, Anapc16, Cd93, Myb, Cd36, Sirt1, Prokr1, Eed, Itgad, Sec14l2, Cspp1, Pax5, Ikzf1,
Ift140, Rfx2, Trpm8, Stradb, Mkrn1, Igkv8-24, Stambpl1, Sh2d4b, Nuf2, Igkv12-44, Ptprcap, Bmal1, Asb17, Mtrnr2l7, Slamf7, Blk, N4bp2, Cd163, Lrrn3, Vipr2, Rftn1, Rrm2, Bcl11a, Armc6, Mrpl50,
Umodl1, Cdc6, HIST1H2AP, C1galt1, Rhoh, Sox4, Kcnb1, Igkv1-117, Kif21b, Tcf3, Igsf3, Sbk1, Tmem14c, Rsbn1l, Ccnjl, Msh3, Chst3, E2f2, Abcb10, Gm37240, Igkj5, Tspan33, Ralgps2, Triml2, Tnfrsf13c,
Cd79b, Zbtb44, Slc38a6, Slc12a3, Arl5c, Slit1, Klhl6, Tpt1, Fcer1a, Edc3, Upk3b, Prim1, Gfi1b, Exoc8, Fignl1, Zfp322a, Igll1, Papolg, Gm13542, Mbd4, Mepce, Marchf5, Tcea1, Art4, Klk1,
Zfp709, Stx2, Kif22, Ezh2, Slc25a38, Ms4a1, Cldn13, Dpp4, Dntt, Kcnn2, Arhgef18, Pkig, Pls1, Mphosph9, Ppp1r16b, Sox6, Cytip, Gvin-ps6, Aldh1a1, Fcrla, Mmadhc, Acap1, Gm9195, Rnf19a, Top2b,
Psma8, Slc16a10, Ssh2, Tmx1, Ankle1, AI606181, Ighv1-39, Hars1, Ppp4r1, Cd79a, Grap, Pgap1, Il1r1, Prodh, Irf4, Gabrg1, Bpgm, Ighv5-17, Dcaf6, Itgb7, Ints6l, Oga, Cyyr1, Ddx39a, Ddx3y,
Xlr4a, Lamc3, Siglecg, Pafah1b3, Tent5c, Mylk3, Drc7, Glcci1, Carmil2, Socs4, Ceacam16, Egln1, Irag2, Myl4, Niban3, Gm10163, Il16, Tmem131l, Tbx6, Gm6525, Slamf6, Elk4, Eomes, Gsg1l, Rps27rt,
Il17ra, Zfp874b, Rasl11a, Ccne2, Eif3j1, Klrd1, Cx3cr1, Vpreb1a, Edaradd, Tmod2, Fcho1, Rag1, Tyms, Tdp2, Gm1972, Jade1, Btg2, Cd72, Mpv17l2, Xrcc6, Spib, Zmym5, Rb1, Dgkd, Fancl

Down-regulated or lower (250):
A4galt Aass Dcc Abi3bp Ablim3 AC152063.15 Acox2 Adam12 Adamts18 Adamtsl3 Adamtsl5 AI607873 Alpk2 Alpl Ank Ankrd34a Aqp4 Arhgef17 Asic3 Atp1b2 Atp5mc2 B4galt2 Basp1 BC029722 Bgn
Bmp1 Bmper Brsk1 Btd Cacng7 Capg Ccdc148 Ccdc28a Ccdc80 Ccdc92 Ccl21a Ccl7 Ccnd1 Cd276 Cdc42bpg Ch25h Chrd Clec11a Clec2l Clip3 Cmpk2 Col12a1 Col15a1 Col1a1 Col1a2
Col24a1 Col5a2 Col8a1 Cplx1 Crtap Cspg4 Cttnbp2nl Cxcl12 Dclk1 Ddx60 Dhx58 Dlx5 Dnaaf9 Dnase1 Dnm1 Dpcd Dync2i2 Efemp1 Efemp2 Efna5 Eif2ak2 Enpep Hlf Esm1 Etnppl
Fahd2a Fam167a Fbxw17 Fcgr1 Ffar4 Fkbp10 Foxg1 Fsd1 Fxyd1 Fzd5 Gbp7 Ggact Git1 Gm10146 Gm14117 GM43796 Gm43802 Gm9762 Gng3 Gng7 Gpr62 Gstm1 Gstt1 H2ac6 Herc6
Hhip Dap Ifi211 Ifi44 Ifih1 Ifit1 Ifit2 Ifit3 Ifit3b Ifitm5 Ift22 Igfbp2 Igfbp4 Ihh Iigp1 Iigp1c Ildr2 Inava Inpp5j Irgm1 Irgm2 Isg15 Islr Kcne1 Kcnq1
Lclat1 Lctl Lgals1 Lgals1-ps2 Lmf1 Lmo1 Lrpap1 Lrrc26 Fez1 Mab21l2 Man2b2 Mapk3 Mepe Mif Mitf Mlkl Mmab Mov10 Mrgprh Mroh3 Mx1 Myh7b Myl9 Nfe2l3 Nod2
Nrbp2 Nrsn2 Nsmf Oas1a Oas1g Oas2 Oasl1 Olfml3 Opcml Oplah Or2q2-ps1 Otor Pam Panx3 Parp12 Parp9 Pcbp3 Pcdhb9 Pcolce Pcsk6 Pde1a Pea15a Per2 Per3 Pet117
Pgam1 Phf11b Pkp1 Pla2g2d Pla2g4a Plac9 Pltp Podn Pon3 Postn Ppic Prelp Prom2 Prrg1 Prrt2 Ptms Ptprn Rarres2 Rasa4 Rcn3 Rgs4 Rhoc Rigi Rnf213 Rsad2
Rufy4 S100a16 Samd12 Sardh Satb2 Scarf2 Scg2 Scn1b Sdc2 Sdc3 Selenon Sema3b Septin3 Serpinb8 Serpine2 Sfrp2 Slc22a8 Slc24a3 Slc4a10 Slc4a11 Slc8a3 Slfn4 Slfn5 Slfn9 Smpd3
Sorcs3 Sp7 Syn1 Tacr3 Tagln Tbc1d32 Tbc1d7 Tesk1 Tgtp1 Tmed3 Tmem106c Tmem119 Tmem175 Tmem267 Tmem45b Tnfrsf11b Trex1 Trip10 Tspan4 Ttc8 Uaca Usp18 Vkorc1 Wif1 Zbp1

Set: Facilitates Quantitative Pou4F3 Cochlear GSE139145 1
Study: GSE139145
